Malaria Pre-Exposed Resting Γδ GSE159532 1
Mus musculus, Enrichr library RNAseq Automatic GEO Signatures Mouse

Study: GSE159532
Set type: genes differentially expressed between conditions of a GEO RNA-seq study

Up-regulated or higher (250):
Anapc13, Myl6, Hcst, Litaf, Ctsl, Trac, Ciart, Atp5me, Ranbp1, Chchd10, Pkig, Fabp5, Ctla4, Lefty1, Cox5b, Hba-a1, Selenoh, Rpl26, Iglc3, GM20390, Mcemp1, H2-Eb1, Lst1, Isg20, Tnfrsf17,
Ighg3, Ccl4, Ciita, Trav10, Phlda1, Plcxd2, Atp5pd, Mrpl23-ps1, Cox6b1, Alox5ap, Ccl3, Aph1c, Chn1, Sod1, Ighv5-17, H2az2, Tyms, Bmyc, Ly6c2, Rnase6, Ms4a6c, Lilrb4a, Slamf9, Rab5if, Cd300lb,
Nutf2-ps1, Napsa, Gngt2, Gm12481, Ifng, Spp1, Hbb-bt, Uqcr10, Plac8, Rpl38, Shtn1, Olfm1, Taf7, Pon3, Igkc, Ppia, Ighv1-62-3, Igkv10-96, Nenf, Prg2, Tcstv6a, Milr1, Klk1, Ssr4, Atox1,
Cd52, Slc17a6, Gm7536, Lsm2, Kif24, Banf1, Uqcrq, Oasl2, Penk, Polr1h, Cox6a1, Ly86, Atp6v1g3, Ppbp, Aif1, Trav1, Ndufb11, Enthd1, P2ry14, Ighj4, Atp5f1e, Rps14, Smoc2, Fkbp11, Spire1,
Gm5150, Snrpd2, Gypa, Micos13, Ppp1r14a, Usp50, Adgre1, Clec9a, Tubb5, Krtcap2, Fkbp2, H2ac11, Atp5mf, Rpl28-ps1, Atp5mc1, Rpl34, Dut, Cox8a, Dynlt2b, Gpm6b, Uba52rt, Clspn, Ifi27l2a, Gm9531, Gal,
Areg, Cd300a, Stmn1, Sult1a1, Ndufa3, Nxpe2, Sirpb1a, Gmnn, Trex1, Slpi, Uqcc2, Nkg7, Mpeg1, Gm10175, Rhd, Ighv1-26, Atf4, Tnfrsf4, Lmo2, Igkv4-72, Tspan15, Slc3a2, Hcar2, Slc25a2, Chmp2a,
Rplp2, Ccl5, Gm6637, Snrpg, Rtn1, Igkv4-59, Hbb-bs, Tyrobp, Blvrb, Dad1, Ndufs6, Cd74, Ndufa2, Jchain, Clec4b1, H2-Ab1, Naa38, Mogat1, Padi2, Rpl36al, Iglc2, Cks1b, H2-M2, Rpl32, Tnfsf13,
Klra9, Rpl41, Fth1, Manf, Cxcr5, Mrps16, Pafah1b3, Fcer1g, Lmo1, Pomp, Elob, Uqcr11, Tcf4, RP24-176A1.3, Trmt112, Flt3, Cenpm, Wfdc17, Ly6i, Sfrp4, Dctpp1, Gm15429, Dtl, Mrpl14, Gm7816,
Tspan33, Dpep2, H2bc11, Paqr5, Ly6k, Pira13, Rpl27-ps3, HIST1H2AP, Hba-a2, Ighg2c, Ncf2, Rpl21-ps8, Jun, Pdzk1ip1, Ifitm3, Tent5c, Bhlhe40, Sdhaf1, Cd68, Alyref, Clec4a2, Rps26, Trav6-3, H2-Aa, Clec4n,
Atp5po, Rps19, Ptgs2, Ifi205, BC028528, Iglv1, Usp18, Uqcrh, Trbv29, Cox4i1, Igkj2, H2ac13, Cxcl10, Rassf4, Vkorc1, Slc43a1, Iah1, Nhp2, Kdelr2, Trbv13-3, Rab30, Rps27, Nfkbia, Dynlt1b, Scimp

Down-regulated or lower (250):
Ranbp6, Irgm2, Exoc2, Zfp266, Map4k3, Gm10033, Zfp763, Zfp966, Acp3, Zfp617, Syne1, CAAA01180111.1, Zfp606, Selenop, Tprg1l, Zfp748, Fnip1, Prrg4, Oga, Frmd6, Slco6c1, Tmtc3, Zfp85, Zfp709, Vmn2r-ps114,
GM21897, Zfp998, Dido1, Papolg, N4bp2, Gm18537, Raf1, Zfp948, Gm42857, Zfp760, Fbxl3, Mtcp1, Serinc5, Taf2, Nfatc3, Zfp738, Manea, Hlf, Zfp40, Il23r, Fam91a1, Gm17067, Osbpl6, Dkk3, Akap8,
B3gnt5, Zbtb9, Prr14l, Tmem87b, Zfp51, CH25-588N10.2, Sh3bp5, GM10801, GM10718, Rlf, Zfp955a, Il1r1, Pigg, Heca, Pde5a, Ide, Zfp882, Aff4, Uba6, Gm11960, Mob1a, Kif16b, Zfp983, Snx13, Trim23,
Traf6, Slc25a24, GM10800, Ankrd6, RP23-316L10.2, Abca7, Caps2, Zfp867, Gm6871, Brox, Lysmd3, Dpp8, GM10722, Gm4767, Zfp788, Vezt, Trpm7, Zfp866, Hsd3b2, Slc6a18, AW549877, Gm17174, Bmal1, Slc35d2, Glce,
Itgae, Znf41-ps, GM21962, Zfp960, Dipk2a, Ero1a, Zfp943, Rsrp1, GM10721, Gm44083, Abi3bp, Mtmr6, Gm20541, Zfp994, Ap4e1, Zbtb14, Zfp874b, Ubr5, Gm15899, Gm42785, Zfp119a, Esyt2, Kcna2, Tmem64, Mpzl3,
Abcb7, 2210418O10Rik, Pcmtd1, Nudt4, Casd1, Tmx3, Ripor2, Fyco1, Setx, Skint4, Mr1, Slc60a1, A330044P14RIK, Gm44578, Pisd-ps2, Zfp992, Armh3, Nup153, 5730507C01Rik, Prkx, Sgms1, Zfp97, Zfp975, Zfp759, Gm20939,
2610008E11Rik, Rbl2, Zfp729b, 2010315B03Rik, Gm10509, Gm43960, Qser1, Slc22a19, Gm21060, P2ry1, Gm12080, Syne2, Kbtbd8, Setd2, Zfp970, Gm42718, Ptpra, GM10715, GM10717, Acss3, Samtor, Trdv4, S1pr1, Trbj1-7, Acadsb,
Stam, Nhsl2, Xpo7, Arfgef1, 2510009E07Rik, Gm37102, Rasgrp1, Dpy19l3, Gm44715, Cdc50a, Slain2, Cep170, GM21750, Zfp125, AC182748.3, Atp11c, Klf8, GM11168, Cnot7, Ces2b, Add1, Tmem45b, Gm12258, Gm17655, Aqp3,
Zfp1007, Chm, AC132444.6, Tubgcp3, Zfp442, Zfp729a, Prrg1, GM10720, Osbpl3, Ezh1, Zfp251, L2hgdh, Rnf144a, Rapgef2, Slmap, Kalrn, Dcaf8, Gvin3, Zfp455, Cdk19, Zfp275, AI597479, Zfp433, Dhrs9, Fbxl20,
Scart1, Ahcyl1, Zfp951, Calcrl, Zfp445, Gopc, Gm21092, Rev3l, Bloc1s6, GM17555, Mettl4, Zfp952, Gm15446, Naa30, Zfp976, Nr1d2, GM10719, GM21833, Moxd1, Gm12106, Emp1, Il18r1, Ppp4r3a, Gm5141, Sycp1
